Gene list: CPC001 PC3 6H-vinblastine sulfate-10.0
Species: Homo sapiens
Database: Enrichr library LINCS L1000 Chem Pert
Set type: genes differentially expressed after treatment with a drug or compound
Resource: https://clue.io/

Up-regulated or higher (22):
ABCA5 ABCA6 ADH5 ADRB3 APOE CCHCR1 CDH3 EPOR ERLIN1 HMOX1 HOMER2 IMPG1 MELK NOLC1 NOTCH1 OAT PKLR SIGLEC8 SPICE1 VAV3 ZXDB ZXDC

Down-regulated or lower (10):
- FKBP14 (FKBP prolyl isomerase 14)
- FDFT1 (farnesyl-diphosphate farnesyltransferase 1)
- HBB (hemoglobin subunit beta)
- EPHB1 (EPH receptor B1)
- TMEM267 (transmembrane protein 267)
- MAPKAPK2 (MAPK activated protein kinase 2)
- ARL3 (ARF like GTPase 3)
- ADA (adenosine deaminase)
- ARHGAP33 (Rho GTPase activating protein 33)
- RAC2 (Rac family small GTPase 2)
